Gene list: CPC006 HT29 24H-7b-cis-10.0
Species: Homo sapiens
Database: Enrichr library LINCS L1000 Chem Pert
Set type: genes differentially expressed after treatment with a drug or compound
Resource: https://clue.io/

Up-regulated or higher (73):
- POLD4 (DNA polymerase delta 4, accessory subunit)
- NPHP4 (nephrocystin 4)
- RNH1 (ribonuclease/angiogenin inhibitor 1)
- LSM14A (LSM14A mRNA processing body assembly factor)
- USP14 (ubiquitin specific peptidase 14)
- NPRL3 (NPR3 like, GATOR1 complex subunit)
- GYS1 (glycogen synthase 1)
- EP300 (EP300 lysine acetyltransferase)
- PTK2B (protein tyrosine kinase 2 beta)
- FAIM (Fas apoptotic inhibitory molecule)
- CLN3 (CLN3 lysosomal/endosomal transmembrane protein, battenin)
- ANKRD12 (ankyrin repeat domain 12)
- CHRNG (cholinergic receptor nicotinic gamma subunit)
- CCDC144A (coiled-coil domain containing 144A)
- APOB (apolipoprotein B)
- METTL4 (methyltransferase 4, N6-adenosine)
- HLF (HLF transcription factor, PAR bZIP family member)
- STIMATE (STIM activating enhancer)
- XYLB (xylulokinase)
- CLU (clusterin)
- MELK (maternal embryonic leucine zipper kinase)
- DUSP22 (dual specificity phosphatase 22)
- HLTF (helicase like transcription factor)
- CRY2 (cryptochrome circadian regulator 2)
- BNC2 (basonuclin zinc finger protein 2)
- SMC1A (structural maintenance of chromosomes 1A)
- PROS1 (protein S)
- DMAC2 (distal membrane arm assembly component 2)
- CD81 (CD81 molecule)
- ANKRA2 (ankyrin repeat family A member 2)
- ATOSB (atos homolog B)
- MBNL2 (muscleblind like splicing regulator 2)
- CLEC4M (C-type lectin domain family 4 member M)
- ERAP1 (endoplasmic reticulum aminopeptidase 1)
- ENDOU (endonuclease, poly(U) specific)
- ENSA (endosulfine alpha)
- BRD3OS (BRD3 opposite strand)
- HUS1 (HUS1 checkpoint clamp component)
- ABCA1 (ATP binding cassette subfamily A member 1)
- IGHM (immunoglobulin heavy constant mu)
- BMAL1 (basic helix-loop-helix ARNT like 1)
- PKP3 (plakophilin 3)
- PMM2 (phosphomannomutase 2)
- ESD (esterase D)
- CASKIN2 (CASK interacting protein 2)
- SYNGR3 (synaptogyrin 3)
- CRTC3 (CREB regulated transcription coactivator 3)
- HSPH1 (heat shock protein family H (Hsp110) member 1)
- SHTN1 (shootin 1)
- GJB5 (gap junction protein beta 5)
- AURKA (aurora kinase A)
- ETF1 (eukaryotic translation termination factor 1)
- CEP68 (centrosomal protein 68)
- APEH (acylaminoacyl-peptide hydrolase)
- CANT1 (calcium activated nucleotidase 1)
- AOX1 (aldehyde oxidase 1)
- CFH (complement factor H)
- MLEC (malectin)
- CAPG (capping actin protein, gelsolin like)
- CCL17 (C-C motif chemokine ligand 17)
- MIA2 (MIA SH3 domain ER export factor 2)
- ERGIC3 (ERGIC and golgi 3)
- PLS1 (plastin 1)
- FAM149B1 (family with sequence similarity 149 member B1)
- CD40 (CD40 molecule)
- TGM3 (transglutaminase 3)
- BCKDK (branched chain keto acid dehydrogenase kinase)
- CGGBP1 (CGG triplet repeat binding protein 1)
- IL16 (interleukin 16)
- B3GALT1 (beta-1,3-galactosyltransferase 1)
- GATA1 (GATA binding protein 1)
- RNF34 (ring finger protein 34)
- INVS (inversin)

Down-regulated or lower (43):
- ENPP1 (ectonucleotide pyrophosphatase/phosphodiesterase 1)
- LSR (lipolysis stimulated lipoprotein receptor)
- P2RY2 (purinergic receptor P2Y2)
- ATP5MJ (ATP synthase membrane subunit j)
- CYP2A7 (cytochrome P450 family 2 subfamily A member 7)
- ATP8A1 (ATPase phospholipid transporting 8A1)
- GPATCH3 (G-patch domain containing 3)
- AMPD1 (adenosine monophosphate deaminase 1)
- BTN3A1 (butyrophilin subfamily 3 member A1)
- CDC14B (cell division cycle 14B)
- CD7 (CD7 molecule)
- ZC2HC1C (zinc finger C2HC-type containing 1C)
- PIK3R3 (phosphoinositide-3-kinase regulatory subunit 3)
- ITGB5 (integrin subunit beta 5)
- BMP1 (bone morphogenetic protein 1)
- CDKL5 (cyclin dependent kinase like 5)
- CREBBP (CREB binding lysine acetyltransferase)
- SNCA (synuclein alpha)
- GORASP2 (golgi reassembly stacking protein 2)
- ANKRD1 (ankyrin repeat domain 1)
- NUP133 (nucleoporin 133)
- CD84 (CD84 molecule)
- FBN1 (fibrillin 1)
- COL4A3 (collagen type IV alpha 3 chain)
- NTRK2 (neurotrophic receptor tyrosine kinase 2)
- WASF3 (WASP family member 3)
- ZXDC (ZXD family zinc finger C)
- PLCB3 (phospholipase C beta 3)
- GFI1B (growth factor independent 1B transcriptional repressor)
- ELOC (elongin C)
- ERG28 (ergosterol biosynthesis 28 homolog)
- CHD8 (chromodomain helicase DNA binding protein 8)
- BUB1B (BUB1 mitotic checkpoint serine/threonine kinase B)
- CD86 (CD86 molecule)
- OXCT1 (3-oxoacid CoA-transferase 1)
- CA14 (carbonic anhydrase 14)
- CHML (CHM like Rab escort protein)
- EPHA4 (EPH receptor A4)
- C2CD2 (C2 calcium dependent domain containing 2)
- AURKA (aurora kinase A)
- TIMM17B (translocase of inner mitochondrial membrane 17B)
- CCNC (cyclin C)
- TBC1D31 (TBC1 domain family member 31)
